A549 ANDARINE 10NM 24H
Homo sapiens, Enrichr library Sciplex Drug Perturbation Signatures 2025

Set type: genes differentially expressed after treatment with a drug or compound
Resource: https://jaspar.elixir.no/

Up-regulated or higher (499):
RPLP1 NAMPT SKAP2 APBB2 NDUFAF6 RPS3 SAPCD2 ABTB3 UBE2G1 YAF2 CADM1 NCAPD2 NPRL3 BAZ2B ARHGAP35 MTCL1 GAPDH TSC2 DPY19L1 MYO5A DYNC1H1 ITGB1 ABHD2 ALDH3B1 HP1BP3
TMEM131 GNB1 XRCC6 WDR75 CCND1 RECQL NPM1 HNRNPA2B1 ALG8 SNRPD2 GULP1 DHCR24 PFKP POLR1F EZH2 RAD21 DNAJA1 PFN1 SMARCA4 MLEC PALLD EZR PTMS AGO4 PARN
RBM28 WNK1 CDC37 MIS18BP1 KRT7 COL4A5 GRK5 TFRC GFPT1 SPPL2A RBM26 SLC25A21 NAA15 KRT18 ANXA1 SEMA3A WDR1 PPP1R12A DOCK10 ZSWIM6 EIF4G1 RNASEH1 MBTPS1 CCT2 TMCC1
CAPN1 PDLIM5 USP1 PSMD2 SRSF1 AP2B1 ILF3 VPS35 NUDT5 HNRNPK CEMIP2 CST1 IGF2BP1 SH3BP5 GDNF SRRM1 EIF4B KRT81 HSP90AA1 DST EP400 FLOT1 FBH1 COX6A1 MATN2
WDR62 RNF145 CYP4F11 SIPA1L3 SMARCAL1 TLE5 GOLGB1 FAT1 RNF10 SH3KBP1 LOC112694756 RPS19 USP34 ARPP19 EIF5B PHAX HDGF PRKAA1 SQLE DDX56 PSMA7 CDK13 BRIP1 PCDH9 UQCRC2
SSR2 PTMA PSMD14 KTN1 CACNA2D1 PPP3CA FKBP3 DIAPH1 WAC KIF21A PCLAF MAST4 ZNF106 FTH1 MASTL SPECC1 TOP2A RPS8 VAV3 RAD9A ATAD2 MIA3 SPTBN1 EIF1 ATAD5
CEP128 MKI67 TMOD3 AHNAK PRTFDC1 PLAAT3 PLXNB2 RPL27 COMT PRKD3 XRCC5 PRKCI ACYP2 HDAC8 MYH14 UBE2E3 CUX1 REEP5 DIAPH3 IGF1R U2SURP CAMK2D VDAC3 GSR PHTF1
LTAP1 PSMC3 TAF15 FTL EIF3I NUCKS1 PSIP1 MCM8 KATNBL1 SLC41A2 RFWD3 DUT BMPR2 RPAP2 SBNO1 BNIP3L SCAF11 PSMD1 ZNF800 PSD3 SPAST PHRF1 LRRC23 SERPINH1 RTN4
TGOLN2 CLPTM1 PCDHB16 LRRC58 ENO1 RBFOX3 WDR33 PRKDC CLIC1 FLNA NONO PCM1 PRXL2A G3BP1 SUMO2 ABCC5 SMYD3 ABHD3 SFT2D2 TGIF1 MTHFD1 FMN1 PTGES2 SNX4 TECPR1
BICD2 SERINC5 LARP1 PBX3 DNAJC2 LRIF1 AKR1B10 IDE CCNK FCHSD2 KIAA0586 RCC1 LIN7A JAZF1 PLEKHA7 EPRS1 BAZ2A SEPTIN11 SLC39A11 ATP2B1 RPS2 RSRC1 CCT3 GPAT3 KCNK1
PLD5 ASB8 TMPO NEDD9 EVI5 NTRK3 NSD2 NLN DHX8 JAK1 PRPF40A SLC7A11 DLG1 DCBLD2 PARD3B SMC4 RPL6 MACROH2A2 PRRC2C MTREX TBC1D5 ASH1L ATRX NOP53 GPC1
BRD4 AKR1C2 CENPV PRICKLE2 KIF2A CCDC9 FKBP8 STIP1 C3 NF2 FBXO16 RPS21 MRTFA TCF7L2 HACD3 RBM33 CEP290 STMN1 LARS1 GNAQ PTK2 RB1CC1 TBC1D9B DCAKD RPS24
PHF14 HECTD1 IQCB1 PTPN14 TNPO1 UBL4A FLRT3 HNRNPU VCP KIF20B CFDP1 KRT19 DNMT1 KCMF1 SETD3 SLC39A10 GOLGA4 PVR PNPT1 NOP58 ITGA2 RAD51C CCT6A YTHDC2 MEGF9
SSR1 CENPE NRIP1 STIL HMGCS1 PSMA3 PPIB SLC49A4 POTEF UGP2 ST3GAL2 TPX2 UBA3 RPL36 AGO2 SUPT5H BRWD3 IMMT MARCKS TBCD SYNGR2 SEC16A UBTF COMMD1 CAND1
BRD10 UBB SUMF2 PRP4K MORC4 CHD9 AKR1C3 SCAF4 CSNK1G2 ELP4 BBX CNTLN AHNAK2 LDAH TXN2 KHSRP MAML2 CALM1 KDELR1 ITSN2 DEK PIK3C2A RBBP5 VPS13B RAD18
PLCE1 CEACAM6 COX8A NACA HMGA2 RSL1D1 H2AZ2 KIF14 NDUFA1 PPP2R1A MAP4K4 OPTN KDM2A ANKS1A ALDH3A1 FAM107B SET IPO8 HNRNPUL1 RALA COPS2 FLNB ARID1A ALDH1A1 SF3A3
GTF2F1 WSB2 ZMIZ1 DCAF6 ZNF618 HECW1 TPI1 SBF2 HSP90B1 PDE4B PHGDH SNRPB GNPDA1 ARHGAP11B KPNB1 DCP1A SARS2 NUP98 NCOA6 KIF3B SELENOS N4BP2L2 PHPT1 SNX1 TUSC3
TAF3 VPS72 CLTC GALNT14 CACUL1 RCOR1 BRWD1 LANCL1 RAB10 SEMA3C RRBP1 ASPM MDC1 ATP13A1 GALNT11 PARD6B MCM4 XRN2 NUP107 PSMA1 ATG7 SYBU CDK5RAP2 TGFBR3 CCDC47
DNAJB6 SLC25A2 MTX2 AP1G1 REPS1 COL11A1 DLG5 TOMM40 ABHD12 MAP4 FAF1 CPLX2 VIM GCLC CLPX AGR2 ITGAV G2E3 APLP2 RNF43 FANCI MDM4 PRC1 NAP1L1 MBNL1
RPL19 PKM ARID4B MACROH2A1 VGLL4 UCK2 KRT8 NIPSNAP1 WDR59 BRCA2 XRN1 CENPF TRNT1 MON2 GOLIM4 LARP4B PDCD5 TTC6 PRDX5 TKT ZC3H7B PLEKHA5 ACTR1A HCFC1

Down-regulated or lower (500):
SKIL, ZBTB4, DYNC1LI1, LRBA, FBXL2, UNK, CPLANE1, RICTOR, AGFG1, SAMD4A, GPX2, RNF138, LRMDA, NIPSNAP2, DOCK5, CHD3, FBXW4, CRIM1, DOCK4, ZNF496, FHIT, ICE2, WWTR1, PHLPP1, TM4SF4,
PLCXD3, MKLN1, FILIP1, PLD3, RNF38, CBX3, ITCH, EPC2, FUS, EGLN1, SMIM14, ITGB4, NHSL1, OSBPL10, FCGBP, ASAP1, ITGA6, VPS13C, ZMYM4, PTBP2, MAP3K3, TGFBI, PDXK, ABCC3, RAP1B,
TNFRSF10B, GMDS, UBASH3B, USP3, PHF12, PLPP1, PAN3, ANTXR1, PDE4D, PDE8A, SMOX, TMEM192, SCN9A, PCBP2, USP25, ARFGEF2, RBM3, ERC2, ATP5F1E, KYNU, SLC2A3, SSR4, EGFR, ZZEF1, SOS2,
TRAPPC9, DNMT3A, SPATS2, NCKAP5, TP63, ACBD3, PDXDC1, ANAPC7, EXT2, IGFBP3, SP3, ANKFY1, CACNA1D, NFE2L2, YIPF4, VPS35L, GNB5, RNF149, LRRFIP2, MSI2, EIF4G3, RASSF3, PDE10A, EPS8, WNT7B,
STIM2, EDARADD, SHANK2, PIP4K2A, AKR1B1, SINHCAF, EXD3, MCU, GSTK1, GOSR1, B4GALT1, THRB, SFPQ, MINK1, ANKRD27, SEMA4B, KANK1, MTUS1, ZFAND6, SH3RF1, ITFG1, PDGFD, RAPGEF1, CSNK1A1, ABLIM1,
RBM41, PRR14L, CLASP2, CDS2, RPL18, MGST3, SNX25, SLC23A1, CNPY3, CLIP2, SEC31A, PRPF8, PTPRK, DLGAP3, MARK3, HDLBP, ELOVL5, MORF4L2, GPATCH8, SEPTIN6, ST6GAL2, RPLP2, ARHGAP42, RPL15, PTBP3,
CAMK1D, KHDC4, ACSL3, RPS9, PDZD8, ZNF609, CARMIL1, CEP170, MED13L, HAGH, ANXA4, MICU1, NETO2, NSD3, VPS54, PLCB1, ANKRD17, ABL1, HRNR, TMEM120B, DAPK1, STK24, THSD7A, FANCL, MMD,
WDR37, LITAF, WDFY2, LPP, MPG, P3H4, PCED1B, CD44, BICC1, CHKA, RAB5A, SQSTM1, PRKD1, PPM1B, NTN4, SMAD3, KRIT1, EVA1C, ARHGAP29, RHPN2, NRG1, FARS2, CERS6, TBX18, OGA,
GAPVD1, PARD3, BNIP2, RANBP2, GABRB3, WIPF2, ARHGEF28, RBMX, CNKSR3, LTBP3, CTBP2, HSPA9, ITGA3, MUC5B, KIF13A, TRA2A, BTN3A3, XRCC4, CA12, ARHGAP24, PACS1, PATJ, C5, ARB2A, CNNM2,
SOS1, DHX33, SPAG9, DENND4C, APP, WDR44, AKAP12, NPEPPS, ERRFI1, WDR70, PRKCSH, UBE2Z, EFCAB14, RBBP8, TOM1L2, PEX14, VPS50, BTBD1, MAP3K14, CYP24A1, SSH2, G3BP2, UBE2R2, RASAL2, ABCC1,
PPP2R2A, RPTOR, CDKL5, TXNRD1, RPS11, MTHFD1L, NSRP1, SUPT16H, TTC28, RBM39, CNTN1, ZBTB20, USP33, DSCAML1, BAZ1B, LMAN2, FBXO11, FSTL4, SPIDR, IQGAP1, JADE2, ABCC2, SUSD1, UGCG, VEZT,
GLG1, GMPS, FBXL18, SHTN1, RPL32, EPB41L1, MLPH, ARHGAP26, FBXW11, PCYOX1, NPLOC4, RORA, TSPAN14, CCDC57, DENND5B, ELOF1, ZMYM2, SLC12A2, ARIH1, GPRC5A, NUFIP2, RNF216, BABAM2, SLC27A2, PTPRM,
USP32, SND1, BCAS3, AKT3, CSPP1, RPL3, CALD1, CYB5B, TACC2, PTGR1, BRD7, REV1, RPL37, HOMER2, ELL2, MFF, C1RL, GPHN, SCAF8, TAOK3, CRK, CDC42BPB, RPS14, CPEB4, PAPPA,
RPS7, OPHN1, BAIAP2L1, LATS1, PRKCA, LARS2, MEGF8, UTY, FAM193A, KIAA0232, BASP1, PTPRJ, MUC5AC, CNKSR2, GNPTAB, CCDC91, CDK17, KANSL1, ARHGEF3, ARHGAP5, WWC1, TFPI, S100A11, WDR89, TNRC6B,
GPR135, LTBP1, TBCE, TSEN2, CAMKMT, PUM3, ALDH3A2, FADS2, IMMP2L, FNDC3B, NCOR1, DSTN, PLCB4, NFAT5, BMPR1B, SEPTIN10, COA1, TPM4, E2F6, SMAD2, GABPB1, CYP4F3, SERGEF, SMAP1, CTTN,
TMEM97, RBMS1, LMNA, RALY, VPS13D, MDN1, NFIA, AOPEP, GLIS3, CNTNAP3B, VMP1, GPCPD1, SHLD2, AKAP13, EHBP1, RPL23, USP45, RAPH1, UBE4B, ATXN2, SETD5, GPRIN3, ARRB1, RAB7A, MPZL1,
ZFR, SMG6, WDR73, ANKLE2, PRKCE, STT3B, CSGALNACT1, PLA2G4A, FBXO28, LUC7L, CEP83, AKR1C1, ANO6, XIAP, CEBPZ, NFX1, MGAT5, EIF3A, UBE2I, DENND5A, CPNE4, FRMD3, CRLF3, UBE2N, TUG1,
ACTN1, IGFBP4, AK8, JDP2, UBE2K, NAA25, NRDC, RHOA, AGAP1, ATXN1, NUCB1, FA2H, FN1, MUSK, NUP88, NUP214, NT5C2, CTSL, FMNL2, RHOF, NQO1, RPL29, RIOK3, POLG2, TNFAIP8,
LGR4, ABCC4, ERO1A, ZNF207, TOP1, KAT6A, DNM1, CTSB, SLC38A2, PTPN12, TMED10, PDE3A, PDE7B, SCMH1, CD55, EPHX1, THSD4, HIBADH, HIP1, SH3PXD2A, SNAP25, MACROD2, GATAD2B, PAWR, AK3,
SDCCAG8, DHX34, NOSTRIN, AFF1, HDAC4, PPHLN1, AHCY, THEM4, EXOC4, GSTP1, RBM47, RNF213, CUEDC1, UNC5D, RNF19A, RABGAP1L, RBM4, EEIG1, SYT1, KPNA4, TMPRSS4, TM4SF1, CCAR1, POU2F1, SREBF1
